# USP37

Organism: Homo sapiens
Source: CM4AI KOLF21J CRISPRi Gene Perturbation Atlas, Harmonizome

Up-regulated genes (245):
ACSL4 FLRT1 COL5A3 SLC25A48 POU3F4 NR1D1 CLBA1 SNX11 FRMD1 MICOS10-NBL1 TCFL5 AGA SYTL4 PNPLA7 DEDD2 ARRDC2 VCX3B ZNF157 ANGPT4 SLC35F4 AGBL1 ID4 KDM8 ITIH2 H1-3
LPXN IGSF22 FGF13 SLC35A2 PSIP1 ADAM12 ASS1 TRPV5 SYNE1 FAAH NLRC4 ZNG1F ZNF786 RHBG IRAG2 SMIM45 SNF8 SCNN1G APOLD1 DTX4 ZNHIT2 MEOX2 MSRB3 KCNJ10 BMP4
TRIM47 GTF2IRD2 ACSL1 GOLGA8A VSIG1 ANO7 ARHGAP9 A2M GLIPR1L1 ADAMTSL2 NICN1 CCDC163 EIF2B2 OMG KIF16B HHIPL1 SV2C ADAMTS9 ZNF177 GPR179 PDE7A NAIF1 TLDC2 MCOLN3 TMEM204
CD300A MTMR11 C14orf39 MYBPHL INPP5K EPHA3 CYP2A13 LYPD1 SH2D7 RHOD TIMP4 H4C4 SPDYA IZUMO2 HGF KCNIP2 FCMR MLKL CPA6 HPSE2 RFX4 DNAJB2 HPS6 MAFA SLC51A
MT1E TMEM82 JAG2 GBGT1 ACKR3 HJV TMEM120A HTT NYNRIN CCDC61 MAGOHB SAMD10 SPECC1L TMEM92 ADGRA2 PIGA H2AC21 CYTH2 MMS19 CASQ1 ZSCAN16 C19orf44 CSRP1 ANKMY2 FLNC
CHST1 LCA5L ST8SIA6 NXNL2 GPSM1 IPCEF1 SLC18A2 PIDD1 OGFOD2 ADAM8 MYPOP PABIR3 PTGER4 CRTAM FER1L5 MSC AGBL4 PIGQ GPR3 SPRY1 KANSL1 SLC25A27 TRAPPC9 PRKG2 RHOB
TAF1C LRRC34 TYMP GOLT1A ALLC BBS2 AHRR RFC1 KLHDC8B GBA3 CYP2C8 TMCC3 CYP11A1 NARS1 MCF2 TRMT6 NFAM1 NR4A1 SIT1 ITPRIPL2 CCNJ SHROOM1 CDCA7 SH3BP5L DAAM2
SLC10A3 PLD1 TMEM184A SLC16A3 MYH2 PIKFYVE DYNLT3 RAB40B DUSP3 FPR3 HAL NPIPA2 TUBGCP3 MT1G RPH3AL SPARCL1 ERV3-1 FBLL1 OXTR GRAMD1C PHYHIPL H4C16 ZHX1 BRPF3 THAP10
BCDIN3D MT1H MYRFL GPX3 PLCG2 MYB SLC9B2 MROH8 ZNF256 ALDH1B1 TTLL10 DMAP1 STK31 CEBPD P2RY13 ZNF454 DLGAP2 EFNB3 CCDC157 CD70 WNT5A CLDN16 PF4 C1orf159 PARS2
MBOAT4 SMG9 RASA2 RALGPS2 MYO1H ZNF800 BTN3A1 NTN5 PDE6A TBC1D8B HTRA3 SH2D4A STARD6 DPPA2 C6orf47 CTNND1 PTGES VCAN NAGPA MOGAT1
